CPC013 HA1E 6H-BRD-K45044657-10.0
Homo sapiens, Enrichr library LINCS L1000 Chem Pert

Set type: genes differentially expressed after treatment with a drug or compound
Resource: https://clue.io/

Up-regulated or higher (100):
- HNRNPA3 (heterogeneous nuclear ribonucleoprotein A3)
- PIGF (phosphatidylinositol glycan anchor biosynthesis class F)
- COCH (cochlin)
- RBCK1 (RANBP2-type and C3HC4-type zinc finger containing 1)
- NRXN2 (neurexin 2)
- CTSS (cathepsin S)
- WSB1 (WD repeat and SOCS box containing 1)
- BBIP1 (BBSome interacting protein 1)
- NR3C1 (nuclear receptor subfamily 3 group C member 1)
- MFNG (MFNG O-fucosylpeptide 3-beta-N-acetylglucosaminyltransferase)
- ALG12 (ALG12 alpha-1,6-mannosyltransferase)
- FERMT2 (FERM domain containing kindlin 2)
- KAT8 (lysine acetyltransferase 8)
- UGGT1 (UDP-glucose glycoprotein glucosyltransferase 1)
- TCF12 (transcription factor 12)
- LDHC (lactate dehydrogenase C)
- PATJ (PATJ crumbs cell polarity complex component)
- ALDH7A1 (aldehyde dehydrogenase 7 family member A1)
- AURKA (aurora kinase A)
- JUN (Jun proto-oncogene, AP-1 transcription factor subunit)
- CALHM2 (calcium homeostasis modulator family member 2)
- PPP2R5B (protein phosphatase 2 regulatory subunit B'beta)
- CEP72 (centrosomal protein 72)
- CBLL1 (Cbl proto-oncogene like 1)
- ULK2 (unc-51 like autophagy activating kinase 2)
- KCND2 (potassium voltage-gated channel subfamily D member 2)
- SMC3 (structural maintenance of chromosomes 3)
- TP53AIP1 (tumor protein p53 regulated apoptosis inducing protein 1)
- INF2 (inverted formin 2)
- HFE (homeostatic iron regulator)
- ALDH1A3 (aldehyde dehydrogenase 1 family member A3)
- HAVCR1 (hepatitis A virus cellular receptor 1)
- NUDT18 (nudix hydrolase 18)
- CDC25C (cell division cycle 25C)
- PTPN21 (protein tyrosine phosphatase non-receptor type 21)
- PPFIBP2 (PPFIB scaffold protein 2)
- FGFR3 (fibroblast growth factor receptor 3)
- YRDC (yrdC N6-threonylcarbamoyltransferase domain containing)
- GOLGA1 (golgin A1)
- DTNA (dystrobrevin alpha)
- HSPG2 (heparan sulfate proteoglycan 2)
- CCDC144A (coiled-coil domain containing 144A)
- IL22RA1 (interleukin 22 receptor subunit alpha 1)
- NPM1 (nucleophosmin 1)
- ANGPT2 (angiopoietin 2)
- IDH3A (isocitrate dehydrogenase (NAD(+)) 3 catalytic subunit alpha)
- LILRB3 (leukocyte immunoglobulin like receptor B3)
- PLS1 (plastin 1)
- LDOC1 (LDOC1 regulator of NFKB signaling)
- GAPDH (glyceraldehyde-3-phosphate dehydrogenase)
- TMEM97 (transmembrane protein 97)
- HBB (hemoglobin subunit beta)
- CACNG5 (calcium voltage-gated channel auxiliary subunit gamma 5)
- CARD10 (caspase recruitment domain family member 10)
- CARMIL1 (capping protein regulator and myosin 1 linker 1)
- NR0B2 (nuclear receptor subfamily 0 group B member 2)
- MGRN1 (mahogunin ring finger 1)
- CXCL5 (C-X-C motif chemokine ligand 5)
- GJB3 (gap junction protein beta 3)
- ISG20L2 (interferon stimulated exonuclease gene 20 like 2)
- CACNG4 (calcium voltage-gated channel auxiliary subunit gamma 4)
- NPHP4 (nephrocystin 4)
- P2RY14 (purinergic receptor P2Y14)
- KAZN (kazrin, periplakin interacting protein)
- GYS1 (glycogen synthase 1)
- TCF20 (transcription factor 20)
- APOE (apolipoprotein E)
- ING1 (inhibitor of growth family member 1)
- SYNRG (synergin gamma)
- AP2B1 (adaptor related protein complex 2 subunit beta 1)
- CALU (calumenin)
- ALOX5AP (arachidonate 5-lipoxygenase activating protein)
- COPZ2 (coat protein complex I subunit zeta 2)
- ITGBL1 (integrin subunit beta like 1)
- PHC1 (polyhomeotic homolog 1)
- BEX4 (brain expressed X-linked 4)
- LAMP2 (lysosome associated membrane protein 2)
- CLCNKB (chloride voltage-gated channel Kb)
- ANK2 (ankyrin 2)
- FTSJ1 (FtsJ RNA 2'-O-methyltransferase 1)
- PPIA (peptidylprolyl isomerase A)
- L1CAM (L1 cell adhesion molecule)
- MICALL1 (MICAL like 1)
- ESR1 (estrogen receptor 1)
- NOX4 (NADPH oxidase 4)
- CNOT8 (CCR4-NOT transcription complex subunit 8)
- DHTKD1 (dehydrogenase E1 and transketolase domain containing 1)
- WASHC4 (WASH complex subunit 4)
- NR4A3 (nuclear receptor subfamily 4 group A member 3)
- DPF2 (double PHD fingers 2)
- ADCYAP1 (adenylate cyclase activating polypeptide 1)
- XK (X-linked Kx blood group antigen, Kell and VPS13A binding protein)
- KTN1 (kinectin 1)
- LSM14A (LSM14A mRNA processing body assembly factor)
- ITCH (itchy E3 ubiquitin protein ligase)
- NR0B1 (nuclear receptor subfamily 0 group B member 1)
- ZNF821 (zinc finger protein 821)
- PTPRO (protein tyrosine phosphatase receptor type O)
- IFI44L (interferon induced protein 44 like)
- ICAM2 (intercellular adhesion molecule 2)

Down-regulated or lower (48):
- NUSAP1 (nucleolar and spindle associated protein 1)
- EED (embryonic ectoderm development)
- SH3BP5 (SH3 domain binding protein 5)
- GPATCH8 (G-patch domain containing 8)
- MRPL19 (mitochondrial ribosomal protein L19)
- ATXN7L1 (ataxin 7 like 1)
- LYRM1 (LYR motif containing 1)
- TERF2IP (TERF2 interacting protein)
- PAPPA2 (pappalysin 2)
- COG7 (component of oligomeric golgi complex 7)
- MAPKAPK2 (MAPK activated protein kinase 2)
- OXA1L (OXA1L mitochondrial inner membrane insertase)
- PRPF31 (pre-mRNA processing factor 31)
- DNAJC22 (DnaJ heat shock protein family (Hsp40) member C22)
- ADAMTS2 (ADAM metallopeptidase with thrombospondin type 1 motif 2)
- DNAH9 (dynein axonemal heavy chain 9)
- CALML5 (calmodulin like 5)
- HADHB (hydroxyacyl-CoA dehydrogenase trifunctional multienzyme complex subunit beta)
- HRC (histidine rich calcium binding protein)
- TOP2A (DNA topoisomerase II alpha)
- BABAM2 (BRISC and BRCA1 A complex member 2)
- STAT3 (signal transducer and activator of transcription 3)
- CINP (cyclin dependent kinase 2 interacting protein)
- GAA (alpha glucosidase)
- CNPPD1 (cyclin Pas1/PHO80 domain containing 1)
- SSTR3 (somatostatin receptor 3)
- FZD7 (frizzled class receptor 7)
- YBX3 (Y-box binding protein 3)
- PRSS23 (serine protease 23)
- CD8A (CD8 subunit alpha)
- CAPNS1 (calpain small subunit 1)
- APEH (acylaminoacyl-peptide hydrolase)
- TNFRSF25 (TNF receptor superfamily member 25)
- SFN (stratifin)
- BMP7 (bone morphogenetic protein 7)
- CRYZ (crystallin zeta)
- ABHD2 (abhydrolase domain containing 2, acylglycerol lipase)
- FBXO38 (F-box protein 38)
- JADE2 (jade family PHD finger 2)
- NPEPL1 (aminopeptidase like 1)
- CHI3L1 (chitinase 3 like 1)
- CD86 (CD86 molecule)
- GSK3A (glycogen synthase kinase 3 alpha)
- PPP2R3C (protein phosphatase 2 regulatory subunit B''gamma)
- GNPDA1 (glucosamine-6-phosphate deaminase 1)
- RECK (reversion inducing cysteine rich protein with kazal motifs)
- SIKE1 (suppressor of IKBKE 1)
- SLC22A1 (solute carrier family 22 member 1)
